Megestrol_NCI-H2347
Homo sapiens, Harmonizome dataset Tahoe Therapeutics Tahoe 100M Perturbation Atlas

Megestrol perturbation in NCI-H2347 cell line (Tahoe Therapeutics)

Set type: drug perturbation
Association: gene-drug perturbation associations by differential expression of gene following drug perturbation
Measurement: gene expression by RNA-seq

Increased expression (100):
- ITGA2 (integrin subunit alpha 2)
- DCBLD2 (discoidin, CUB and LCCL domain containing 2)
- POTEF (POTE ankyrin domain family member F)
- ADAM9 (ADAM metallopeptidase domain 9)
- TRIO (trio Rho guanine nucleotide exchange factor)
- IGFBP3 (insulin like growth factor binding protein 3)
- MSN (moesin)
- INPP4B (inositol polyphosphate-4-phosphatase type II B)
- FN1 (fibronectin 1)
- UBA6 (ubiquitin like modifier activating enzyme 6)
- RALGPS2 (Ral GEF with PH domain and SH3 binding motif 2)
- ELL2 (elongation factor for RNA polymerase II 2)
- DSPP (dentin sialophosphoprotein)
- FHIP1A (FHF complex subunit HOOK interacting protein 1A)
- MYO5B (myosin VB)
- MAL2 (mal, T cell differentiation protein 2)
- FNDC3B (fibronectin type III domain containing 3B)
- LAMC2 (laminin subunit gamma 2)
- DSG2 (desmoglein 2)
- NR3C2 (nuclear receptor subfamily 3 group C member 2)
- FAM3C (FAM3 metabolism regulating signaling molecule C)
- LMO7 (LIM domain 7)
- ERO1A (endoplasmic reticulum oxidoreductase 1 alpha)
- GRB10 (growth factor receptor bound protein 10)
- MBOAT2 (membrane bound glycerophospholipid O-acyltransferase 2)
- RICTOR (RPTOR independent companion of MTOR complex 2)
- MAP1B (microtubule associated protein 1B)
- BNIP3L (BCL2 interacting protein 3 like)
- ARRDC3 (arrestin domain containing 3)
- NR3C1 (nuclear receptor subfamily 3 group C member 1)
- EIF4G2 (eukaryotic translation initiation factor 4 gamma 2)
- DTNA (dystrobrevin alpha)
- EZR (ezrin)
- SEMA3A (semaphorin 3A)
- VGLL3 (vestigial like family member 3)
- GBE1 (1,4-alpha-glucan branching enzyme 1)
- MACC1 (MET transcriptional regulator MACC1)
- SLTM (SAFB like transcription modulator)
- ITGB1 (integrin subunit beta 1)
- ARHGAP29 (Rho GTPase activating protein 29)
- TXNRD1 (thioredoxin reductase 1)
- TXNIP (thioredoxin interacting protein)
- ERBIN (erbb2 interacting protein)
- NFKBIZ (NFKB inhibitor zeta)
- RAB27B (RAB27B, member RAS oncogene family)
- TSC22D2 (TSC22 domain family member 2)
- BZW1 (basic leucine zipper and W2 domains 1)
- MEF2A (myocyte enhancer factor 2A)
- GPRC5A (G protein-coupled receptor class C group 5 member A)
- DUSP10 (dual specificity phosphatase 10)
- FTH1 (ferritin heavy chain 1)
- CLDN4 (claudin 4)
- ANXA1 (annexin A1)
- GLS2 (glutaminase 2)
- TPM3 (tropomyosin 3)
- CCNL1 (cyclin L1)
- ANO6 (anoctamin 6)
- TNFRSF21 (TNF receptor superfamily member 21)
- TACSTD2 (tumor associated calcium signal transducer 2)
- MCTP2 (multiple C2 and transmembrane domain containing 2)
- FAM13A (family with sequence similarity 13 member A)
- HMGA1 (high mobility group AT-hook 1)
- ATP13A3 (ATPase 13A3)
- EIF4G1 (eukaryotic translation initiation factor 4 gamma 1)
- YWHAZ (tyrosine 3-monooxygenase/tryptophan 5-monooxygenase activation protein zeta)
- EDIL3 (EGF like and discoidin domains 3)
- B4GALT5 (beta-1,4-galactosyltransferase 5)
- NFKB1 (nuclear factor kappa B subunit 1)
- NDRG1 (N-myc downstream regulated 1)
- MYO6 (myosin VI)
- PTPN12 (protein tyrosine phosphatase non-receptor type 12)
- SEMA3B (semaphorin 3B)
- RNF145 (ring finger protein 145)
- USP6NL (USP6 N-terminal like)
- ABCA1 (ATP binding cassette subfamily A member 1)
- NCKAP1 (NCK associated protein 1)
- ASPH (aspartate beta-hydroxylase)
- BCAR3 (BCAR3 adaptor protein, NSP family member)
- LAMC1 (laminin subunit gamma 1)
- TMF1 (TATA element modulatory factor 1)
- RNF19A (ring finger protein 19A, RBR E3 ubiquitin protein ligase)
- DST (dystonin)
- ADGRF1 (adhesion G protein-coupled receptor F1)
- ANXA5 (annexin A5)
- SEMA3C (semaphorin 3C)
- MYO1B (myosin IB)
- CD44 (CD44 molecule (IN blood group))
- NEK7 (NIMA related kinase 7)
- SPTBN1 (spectrin beta, non-erythrocytic 1)
- ZNF148 (zinc finger protein 148)
- SH3RF2 (SH3 domain containing ring finger 2)
- MIER1 (MIER1 transcriptional regulator)
- PTBP2 (polypyrimidine tract binding protein 2)
- AFDN (afadin, adherens junction formation factor)
- SNX9 (sorting nexin 9)
- KLF7 (KLF transcription factor 7)
- SGMS2 (sphingomyelin synthase 2)
- PLOD2 (procollagen-lysine,2-oxoglutarate 5-dioxygenase 2)
- CDCP1 (CUB domain containing protein 1)
- CTNNB1 (catenin beta 1)

Decreased expression (100):
- PTMA (prothymosin alpha)
- FTL (ferritin light chain)
- TMSB10 (thymosin beta 10)
- RPL35A (ribosomal protein L35a)
- TPT1 (tumor protein, translationally-controlled 1)
- HSP90B1 (heat shock protein 90 beta family member 1)
- ACTG1 (actin gamma 1)
- RPLP1 (ribosomal protein lateral stalk subunit P1)
- HSPA5 (heat shock protein family A (Hsp70) member 5)
- EIF1 (eukaryotic translation initiation factor 1)
- RPL34 (ribosomal protein L34)
- RPS8 (ribosomal protein S8)
- RPS29 (ribosomal protein S29)
- GAPDH (glyceraldehyde-3-phosphate dehydrogenase)
- RPS23 (ribosomal protein S23)
- RPL23 (ribosomal protein L23)
- RPS13 (ribosomal protein S13)
- RPLP2 (ribosomal protein lateral stalk subunit P2)
- ISG15 (ISG15 ubiquitin like modifier)
- RPS3 (ribosomal protein S3)
- RPL9 (ribosomal protein L9)
- RPL37A (ribosomal protein L37a)
- RPS24 (ribosomal protein S24)
- RPS25 (ribosomal protein S25)
- RPL31 (ribosomal protein L31)
- RPS19 (ribosomal protein S19)
- RPS27A (ribosomal protein S27a)
- HLA-B (major histocompatibility complex, class I, B)
- RPL8 (ribosomal protein L8)
- RPS6 (ribosomal protein S6)
- S100A6 (S100 calcium binding protein A6)
- RPL37 (ribosomal protein L37)
- HLA-A (major histocompatibility complex, class I, A)
- ZSWIM6 (zinc finger SWIM-type containing 6)
- EEF1D (eukaryotic translation elongation factor 1 delta)
- RACK1 (receptor for activated C kinase 1)
- RPL19 (ribosomal protein L19)
- WSB1 (WD repeat and SOCS box containing 1)
- RPS16 (ribosomal protein S16)
- HNRNPH1 (heterogeneous nuclear ribonucleoprotein H1)
- RPL38 (ribosomal protein L38)
- S100A10 (S100 calcium binding protein A10)
- RPS10 (ribosomal protein S10)
- RPS14 (ribosomal protein S14)
- RPL11 (ribosomal protein L11)
- IFI27 (interferon alpha inducible protein 27)
- IFI6 (interferon alpha inducible protein 6)
- RPS17 (ribosomal protein S17)
- RPL36A (ribosomal protein L36a)
- SLC38A1 (solute carrier family 38 member 1)
- RPL27A (ribosomal protein L27a)
- RPL12 (ribosomal protein L12)
- VIM (vimentin)
- GNAS (GNAS complex locus)
- RPL15 (ribosomal protein L15)
- RPS27 (ribosomal protein S27)
- RPS21 (ribosomal protein S21)
- SQSTM1 (sequestosome 1)
- KPNB1 (karyopherin subunit beta 1)
- RPL7A (ribosomal protein L7a)
- RPL28 (ribosomal protein L28)
- IFITM3 (interferon induced transmembrane protein 3)
- RPS12 (ribosomal protein S12)
- LMNA (lamin A/C)
- LAMB3 (laminin subunit beta 3)
- UQCRB (ubiquinol-cytochrome c reductase binding protein)
- CALR (calreticulin)
- CANX (calnexin)
- CD63 (CD63 molecule)
- ARID4B (AT-rich interaction domain 4B)
- CAVIN1 (caveolae associated protein 1)
- RPL30 (ribosomal protein L30)
- IFITM1 (interferon induced transmembrane protein 1)
- TMSB4X (thymosin beta 4 X-linked)
- HSP90AA1 (heat shock protein 90 alpha family class A member 1)
- MCL1 (MCL1 apoptosis regulator, BCL2 family member)
- RPL32 (ribosomal protein L32)
- HLA-E (major histocompatibility complex, class I, E)
- RPS11 (ribosomal protein S11)
- RPL36 (ribosomal protein L36)
- NAP1L1 (nucleosome assembly protein 1 like 1)
- RPL5 (ribosomal protein L5)
- TTC3 (tetratricopeptide repeat domain 3)
- ABTB2 (ankyrin repeat and BTB domain containing 2)
- RPS20 (ribosomal protein S20)
- LPP (LIM domain containing preferred translocation partner in lipoma)
- COXFA4L3 (cytochrome c oxidase associated subunit FA4L3)
- RPS15 (ribosomal protein S15)
- RABGEF1 (RAB guanine nucleotide exchange factor 1)
- RPLP0 (ribosomal protein lateral stalk subunit P0)
- TBCA (tubulin folding cofactor A)
- RPL26 (ribosomal protein L26)
- IFI16 (interferon gamma inducible protein 16)
- EPCAM (epithelial cell adhesion molecule)
- KDM3A (lysine demethylase 3A)
- UBC (ubiquitin C)
- TPM4 (tropomyosin 4)
- H3-3B (H3.3 histone B)
- CSTB (cystatin B)
- VCL (vinculin)
